# Genes Down-Regulated In CPSF6 Binding Sites In MEFs From Mbnl1/2 KO Myotonic Dystrophy Mice Vs WT Mice GSE60487

Organism: Homo sapiens
Source: Enrichr library HDSigDB Human 2021
Set type: gene signatures collected for Huntington's disease research
Resource: https://www.hdinhd.org/

Genes (249):
ABRAXAS2, ACTA2, ADAM19, ADAMTS1, ADAR, ADRA1D, AEBP1, AFAP1, AGRN, AHNAK2, AMOTL2, ANGEL2, ANGPTL2, ANO6, APOL1, APOL2, APOL3, APOL4, APOL6, APP, ARSJ, AXL, B4GALT5, BST2, BUD31,
CARMN, CAV1, CAVIN2, CCDC50, CCDC6, CCDC80, CCNG1, CD248, CD81, CDH13, CEBPD, CEP250, CHST7, CLIP2, CNOT12, COL12A1, COL1A1, COL3A1, COL5A1, COL5A2, COL6A3, CRTAP, CSPG4, CTHRC1, CXCL5,
CXCL6, DGUOK, DKK2, DMPK, DSEL, DYSF, EFEMP2, EHBP1L1, EI24, EIF4G1, EMP1, EPB41L3, ERCC5, EVC, FAS, FAT4, FBLN2, FBN1, FBN2, FHL1, FLNB, FN1, FOSL2, FZD4, GAS1,
GASK1B, GET4, GJA1, GLB1L, GLIS3, HELZ2, HIC1, HIVEP2, HOXA10, HOXA9, HOXD13, HSPG2, IBTK, IFI44, IFIT1, IFIT1B, IFIT3, IFITM1, IFITM2, IFITM3, IGFBP5, IL33R, IL6ST, INKA2, INPP5B,
IRGM, ITM2B, KIF1C, LAMA5, LARS2, LDLRAD4, LGALS3BP, LHX9, LONP1, LOXL1, LRP1, LSG1, LSP1, LTBP3, LYPD6, MACIR, MAGI1, MAP4, MIR214, MME, MNDA, MOV10, MUC6, MX1, MX2,
MYH9, NBDY, NEAT1, NFATC4, NFIX, NISCH, NOCT, NOTCH3, NRP1, NUDT13, OAS1, OAS2, OASL2P, OLFML2A, OTULIN, PARP9, PBXIP1, PC, PCDH7, PHLDB1, PKD1, PLCE1, PLCXD2, PLEC, PLEKHG2,
PLEKHO2, PLPP3, PML, PODN, PPAN, PPAN-P2RY11, PRICKLE3, PSMC5, PSME2, PTOV1, PTP4A3, PTX3, PYHIN1, QSOX1, RAB5C, RB1CC1, RCC2, RHNO1, RMND1, RMRP, RND3, RNF123, RNF150, RNF213, RNF31,
RNU11, RPAP3, RPPH1, RSAD2, RSPO2, SCAF1, SCARB2, SDC1, SDF2, SEMA3D, SEMA4B, SERPINE1, SERPINH1, SETD1B, SFRP2, SFT2D1, SLC24A3, SLC2A12, SLC35E4, SLC3A2, SLC8A1, SLCO2A1, SLFN11, SLFN13, SMG7,
SNED1, SNORA64, SOX4, SPARC, SPEG, SPTBN1, SRC, SRCAP, STAT1, STAT2, SULF1, SULF2, SYNPO, TBX15, TCOF1, TEF, TFAP2A, TGFBR2, TGFBR3, THBS1, THBS2, TIMP2, TIMP3, TLN1, TLN2,
TMEM109, TMEM250, TNFRSF12A, TNRC18, TNS3, TPM1, TRIM25, TRIM32, TRIM34, TRPS1, TSPAN4, TUBA4A, UBA7, UNC5B, USP36, VARS1, XPO4, ZC3H4, ZCCHC24, ZEB1, ZFP36L2, ZMAT3, ZMIZ1, ZNF512B

Study: GSE60487
